Set: BRD-K64754843_-666_HEPG2_6.0_h_10.0_um
Species: Homo sapiens
Database: Harmonizome dataset LINCS L1000 CMAP Signatures of Differentially Expressed Genes for Small Molecules
Set type: small molecule perturbation
Association: gene-small molecule associations by differential expression of gene following small molecule perturbation
Measurement: gene expression by L1000 assay

Increased expression (40):
- GREM1 (gremlin 1, DAN family BMP antagonist)
- PSMD10 (proteasome 26S subunit, non-ATPase 10)
- TNS3 (tensin 3)
- ENPP2 (ectonucleotide pyrophosphatase/phosphodiesterase 2)
- CES1 (carboxylesterase 1)
- COL1A2 (collagen type I alpha 2 chain)
- SEMA3C (semaphorin 3C)
- CDH11 (cadherin 11)
- COL10A1 (collagen type X alpha 1 chain)
- BHLHE41 (basic helix-loop-helix family member e41)
- GPRC5B (G protein-coupled receptor class C group 5 member B)
- S100A8 (S100 calcium binding protein A8)
- COL6A2 (collagen type VI alpha 2 chain)
- S100A9 (S100 calcium binding protein A9)
- LEF1 (lymphoid enhancer binding factor 1)
- SULF1 (sulfatase 1)
- DPYSL3 (dihydropyrimidinase like 3)
- WNT5A (Wnt family member 5A)
- CCNA1 (cyclin A1)
- ATF3 (activating transcription factor 3)
- OLFML2A (olfactomedin like 2A)
- RPL37A (ribosomal protein L37a)
- JCHAIN (joining chain of multimeric IgA and IgM)
- SH3BGRL (SH3 domain binding glutamate rich protein like)
- DPT (dermatopontin)
- TIMP3 (TIMP metallopeptidase inhibitor 3)
- BPHL (biphenyl hydrolase like)
- COL14A1 (collagen type XIV alpha 1 chain)
- AMIGO2 (adhesion molecule with Ig like domain 2)
- COL6A1 (collagen type VI alpha 1 chain)
- ANGPTL2 (angiopoietin like 2)
- COL6A3 (collagen type VI alpha 3 chain)
- C6orf62 (chromosome 6 open reading frame 62)
- COL11A1 (collagen type XI alpha 1 chain)
- CHN1 (chimerin 1)
- IPO13 (importin 13)
- CLC (Charcot-Leyden crystal galectin)
- COL5A2 (collagen type V alpha 2 chain)
- COMP (cartilage oligomeric matrix protein)
- DKK3 (dickkopf Wnt signaling pathway inhibitor 3)

Decreased expression (22):
ALDH1A2 AREL1 CD55 CHIC2 CXCL14 DLC1 ETV5 FCGBP GRIA2 IGFBP6 KRT7 MET MT1E NNMT PPP1CA RETREG1 SRGN TFPI2 TGFBI TLR4 TRAPPC3 UBE2S
